Organism: Mus musculus
Source: Enrichr library RNAseq Automatic GEO Signatures Mouse
Set type: genes differentially expressed between conditions of a GEO RNA-seq study

Up-regulated or higher (250):
9330132A10Rik, A530016L24Rik, Abcd2, Acad11, Ackr1, Acsl1, Acsm3, Acss3, Acta1, Actn3, Acvr1c, Adcy5, Adgrg2, Adhfe1, Adig, Adipoq, Adissp, Adora1, Adrb3, Agt, Aifm2, Aldh3b2, Ampd1, Amy1, Angptl4,
Ankef1, Ankrd2, Ankrd23, Aoc3, Apcdd1, Apobec2, Apol6, Aqp7, Arsi, Art1, Asb12, Asb5, Atp1a2, Atp2a1, B3galt2, BC023105, Bcat1, Btnl9, C1qtnf9, C3ar1, C9orf72, Ca3, Ca5b, Hpca, Cacna1s,
Cacng1, Cacng6, Cadm3, Casq1, Cavin4, Ccdc69, Ccdc80, Ccl7, Ccl8, Cd163, Cd209f, Cd209g, Cd300lg, Cdsn, Cfd, Chp2, Chrdl1, Cidea, Cidec, Cited1, Ckm, Clec10a, Clmb, Cma1, Cmklr2,
Col15a1, Col5a3, Crat, Cxcl9, Dgat1, Dgat2, Dipk1c, Dmbt1, Dmrt2, DUSP13, Ebf2, Echdc1, Eef1a2, Efhd1, Ehhadh, Emx2, En1, Eno3, Ephx2, Esr1, F13a1, Fabp4, Fap, Fcna, Ffar2,
Fgfrl1, Fkbp5, Flacc1, Folr2, Fsd2, Ghr, GM1000, Gm14644, Gpat3, Gpd1, Gsc, H2-M9, Hcar1, Hcar2, Hephl1, Hoxc4, Hoxc5, Hoxc6, Hoxc8, Hoxd3, Hoxd8, Hspb6, Hspd1-ps4, Htra3, Ifi204,
Ifi205, Ifi211, Igf1, Igfals, Inca1, Irs3, Itga7, Itih5, Jsrp1, Kcne5, Klb, Klf14, Klhl40, Klhl41, Krt36, Lbx1, Lctl, Lep, Lgals12, Lhx8, Lipe, Lpl, Lrfn2, Lrrc30, Lrrn4cl,
Madcam1, Ebf3, Mc2r, Mcpt4, Mettl21c, Mrap, Mstn, Mup13, Mup7, Myadml2, Mybpc1, Mybpc2, Mybph, Myf6, Myh1, Myh4, Myl1, Mylk2, Mylpf, Myod1, Myog, Myot, Myoz1, Nabp1, Nat8l,
Nepn, Nme2, Nnat, Nrg4, Nxpe5, Ofcc1, Or2v2, Or51e1, Oxtr, Pck1, Pcx, Pde3b, Pdk4, Pfkfb1, Pitx3, Pla1a, Plin1, Pnpla2, Pnpla3, Pparg, Ppp1r27, Prkar2b, Procr, Ptafr, Ptger3,
Pvalb, Rasd1, Retn, Rgs5, Rims4, Rpl3l, Sbsn, Scn1b, Sctr, Sfrp5, Sfxn1, Sh2b2, Shox2, Slc1a3, Slc22a4, Slc27a1, Slc2a4, Slc36a2, Slc43a1, Slc7a10, Smoc1, Sncg, St6galnac5, Steap4, Sucnr1,
Sypl2, Syt12, Tbx15, Tceal7, Tcf15, Thbs2, Tmem120b, Tmem182, Tmem233, Tmem52, Tmod4, Tnnc2, Tnni2, Tnnt3, Tpbgl, Tpsb2, Trarg1, Trdn, Trim63, Tshr, Twist1, Ucp3, Unc93a2, Vgll2, Zyg11a

Down-regulated or lower (250):
Lamp3, Phex, Slc4a5, Chi3l1, Tmprss4, Fgf1, Hhip, Pard6b, Ltf, Bex4, Cyp2b10, Ros1, F2r, Bex2, Glp1r, Myzap, Nme9, Mfap4, Sftpb, Slco4c1, Cyp2s1, Nkx2-1, C7, Lgi3, Spata18,
Liat1, Rerg, Egfl6, Cimap1b, Elapor2, Rsph1, Rgs22, Pls1, Drc11, Wfdc2, Hkdc1, Cd19, Rab27b, AU021092, Cfap263, Kcnj15, Dnali1, Scnn1a, Cd79a, Nostrin, Clic3, Adcy8, Prmt8, Wasf3, Cfap58,
Wnt7a, Ubxn10, Gria1, Gdpd2, Slc6a14, Hey1, Cimip2c, Tmem178, Amph, Adamtsl2, Foxj1, Clic6, Rsph4a, Tmem163, Cxadr, Vsnl1, Cibar2, Sftpd, Chrm2, Tspan2, Calcrl, Tsnaxip1, Sec14l3, Matn4, Spag16,
Nek5, Rtkn2, Rp1, Wfdc6b, Sell, Fam174b, Bmp5, Csf2, Myl7, Arhgef26, Scn3b, Cyp1a1, Ldlrad1, Igkv1-135, Ocln, Ankrd1, Cdhr3, Ncald, H2-Ob, Eno4, Iglc2, Upk1b, Chst5, Colq, Muc1,
Mak, Gpm6a, Fcrla, Hmgcll1, Dnah5, Fam216b, Slc26a9, Zfp474, Spib, Gprc6a, Cfap52, Gm4956, Ankrd63, Golm2, Akap14, Disp2, Foxf2, Scnn1b, Gjb6, Ager, Sphk1, Kcnj5, Fmo2, Mcemp1, Prkcz,
Cckar, Kcnj3, Gmnc, Cadm1, Cpm, Blk, Slc6a2, Scnn1g, Chil3, Cst8, Ccl21d, Napsa, Robo2, Dnaaf1, Odad2, Slc16a9, Shh, Hoatz, Tbx1, Slc38a5, Kcnmb2, Cftr, Kcne2, Slc34a2, Slc5a12,
Gprc5a, Dnah9, Igkc, Prr18, Sema4f, Lrp2, Scgb1a1, Spag6l, Mapk15, Lepr, Drc7, Cdh16, Ndnf, Nebl, Fcmr, Cytip, Sntn, Iqub, Drc12, Prss8, Cfap57, Emp2, AA986860, Scel, Atp6v1c2,
Syt10, Muc5ac, Mybpc3, Tbx4, Npnt, Tmem232, Zbbx, Akap5, Acoxl, Drc5, Spink5, Pou2af1, Ms4a1, Fgfbp1, Ak7, Edil3, Muc5b, Trem1, Tmem100, Wfdc16, Mal2, Ly75, Scgb3a1, Cldn18, Adam28,
Cfap206, Lrguk, Wscd1, Bpifa1, Acvrl1, Stk33, Cxcl15, Edn3, Dynlrb2, Foxf1, Ccdc121, Atp13a4, Rab27a, Mamdc2, Pla2g1b, Pierce1, Erich2, Myh6, Pde8b, Wnt3a, Mab21l4, Iglv1, Cxcr4, Lpcat1, Tnnt2,
2610028H24Rik, Dnaaf11, Il18r1, Hemgn, Cyp26b1, Fgfr3, Liph, Daw1, Sema3e, C2cd4b, Fam162b, Rnf39, Fam167a, Ttc34, Wfdc6a, Bpifb1, Sgpp2, Dnah7a, Serpinb6b, Gabrp, Slc24a4, Tnfrsf19, Lrrc23, Cd79b, Elapor1

Set: 8-Oxog Gc-Rich Sp1 Juvenile GSE124359 1
Study: GSE124359
